Organism: Homo sapiens
Source: Enrichr library Sciplex Drug Perturbation Signatures 2025
Set type: genes differentially expressed after treatment with a drug or compound
Resource: https://jaspar.elixir.no/

Up-regulated or higher (497):
FXYD3 KAZN WWP2 TRIM25 ERBB4 CTSD ATOSA RAB31 ZNHIT1 GNPDA1 AURKA TAOK1 GNB2 RHBDD1 GNA14 RALGAPA1 ACTG1 SYNJ2 UBE2E1 RPS5 FAM20B ARSD ALCAM PPDPF RPS21
GFUS RPL4 GABPB1 TFF1 CD151 NCOR2 NDUFB9 PLCB1 PUS7 HLA-E MTSS1 CDC25B MFSD11 MAVS HECTD4 FANCC PPIB UBA52 RAPH1 TPI1 RHOBTB3 GLG1 XPO5 DCAF5 URB1
POLR1D COX7A2 ATP2A2 GAPDH PRKCE RPL3 SRSF4 MRPS18B RPL30 RNPS1 ALMS1 PSMA4 WWC1 YTHDF1 GALNT3 NHERF1 COX8A TMEM132A MUC5B SSR4 SHANK2 LRP10 MMADHC MKNK2 RPS11
EIF1 FMN1 GRIK5 ANKRD50 ZNF254 ERN1 TADA3 RPL13A RPS19 RPL29 DLG1 MRTFB NCAM2 ESRP1 RNF149 BUB3 HIPK2 ATF7IP COX6A1 SULT2B1 PGPEP1 HDLBP STIP1 KCTD3 PTPN11
EAF1 OXR1 TBC1D2 RPL10A SDK1 CUX1 CPNE3 COPB1 SLC39A6 PPM1A ABHD2 MED13 SASH1 ATP5MC1 MAP4 RPS15A MBOAT1 UPF3A SGCG DCTN2 ANKRD17 ZBTB7A ZCCHC7 PHLDB3 S100A11
AGR2 PLXNA4 RPS29 MAML3 LOC112694756 ARLN RPL11 ATP6V1G1 RYBP SSBP3 NFE2L1 LGALS3 RPL15 GTF3A ZFHX3 GLUL JARID2 MSI2 SEC11A GABPB2 COQ4 OSBPL10 MIS18BP1 SCAMP2 RBM39
SH3BGRL ACBD3 UBAC2 GOLPH3L EYA3 ERC2 GPC6 UBL4A EIF3H PRKAG2 TOMM70 EIF4A1 PRPF40A PABPC1 MAP4K3 DPY19L4 HS6ST3 USP39 LONP2 MLEC EEF1D WWP1 HSPB1 RNASE12 ADIPOR1
ATP6V0B CUL4A ASXL2 PRPF8 SERF2 TMBIM6 ARFGEF3 UPF3B AEBP2 EMB RPL23 SH3BP5 NELFCD TTC8 NHP2 DLG5 RPL19 S100A10 IER3 KPNA4 BCAS1 SF3A2 GDI2 PTTG1IP ERC1
RPS27A SMARCC2 KIF22 RPS2 AP1S1 SESN3 RTN3 KTN1 THRB EXTL3 CSTF3 DCAF7 RPS27 PARD3 THEM6 NUCKS1 DSTYK LRBA LPP CRIP2 ATXN7L3B KHDC4 EIF4G2 RPS25 PTMA
CALM1 GFRA1 ZNF800 ETFA PFN1 FIS1 NAALADL2 CCNI RBM6 MYO10 GALNT2 UBE2E2 ATP5F1E RPLP0 DDRGK1 PTCD3 IFI6 TUBGCP3 LTAP1 RPS8 TMC4 ADCY1 CCDC88C ASPM HS3ST3A1
LASP1 PPP1R2 TMBIM4 PKM REST MAPK9 ABTB2 RPL39 PSMA5 PHPT1 EPHA6 TP53 TNKS2 ELOVL6 SUMF1 MAPT PSMD7 TPD52L2 SEPTIN9 MRC2 PACS2 SVIL SRSF3 GMPS RPL37
PSEN1 SLC25A5 RPS6 MBTD1 RBM8A CHURC1 PACS1 LURAP1L NUDT3 RPL18 PIP4K2A PLP2 PRR11 MEPCE RPL23A MMAB ENO1 TRIP11 SECISBP2L BSG RNF216 EXPH5 SPINT1 BTBD9 PTPRA
PSMD8 MED15 AMMECR1 SCD ERGIC1 DENND5B RPL28 AGGF1 H3-3B UGGT2 TBCA EVL SRGAP2 TMSB10 COX6C DEPTOR P4HB GXYLT1 UBE2G2 SNRNP70 OS9 SHISA5 DOCK1 BNIP2 ZNF652
DLGAP3 ARID1A TIAM1 TUBB RPL37A SFTPA2 NIPSNAP1 LARP1 APRT SLC2A10 DAD1 ERBB3 STAU1 KAT6B RPL8 PDZD2 NRDC EP300 RPLP2 UBE2R2 EMCN CERT1 KIF27 RSL24D1 RPLP1
SRGAP1 CMTM6 XIAP LRRC58 RPS14 ABR AHCYL1 POLA1 ZNF148 PURA MYO16 GALNS EEF1A2 MDK GNA13 APLP2 ASCC1 STARD10 SLC25A1 ELOVL1 KPNA2 ARHGAP18 LDHA SDC4 RPS12
KRT19 ALG5 PRSS23 CCDC159 TTC3 BCL7A RPL7A SELENON YWHAE RPL26 LMX1B PRC1 FTSJ3 PTPRF SUGP2 RPS17 FLNB SYNPO2 JOSD2 CAPN7 KIF5B RPS3 WIPF1 LNPEP CLDN3
ABI1 BBX XBP1 TXN2 FANCL ELP2 CDK19 TMEM181 ATP2A3 FOCAD RBM10 NAA10 ANKS1B IQGAP1 NEDD4 FARP1 RPL32 SLC24A3 NRCAM RPS18 VPS35L NSRP1 EEF2 CST3 VPS72
COPS2 SPG7 CMBL CADPS2 PTPN12 ELAPOR1 SEC24D CLU CHLSN SGMS1 THSD4 ATXN1 UTP14C CAPNS1 SMIM44 RAB11A TRIM4 MYOF CD44 RPS4X LRSAM1 CDC27 RALGAPA2 YIPF6 KIAA0825
GATAD2A ARFGAP2 CPT1A EEF2K ATRX SREBF2 ITPA RHPN2 STARD13 EIF5 TOP6BL PPM1H SEC24C ENDOD1 RAB3D ANXA9 ARF1 SPG11 PRLR MCF2L ZFC3H1 NUP210L ZNFX1 CLDN4 MLXIP
MGME1 CELSR2 TOB1 FUT8 PITPNC1 ATP5MC2 TPX2 FOXO3 HACD3 RPL7 RPL12 PRKCSH MRPL13 DHCR7 H1-10 PPP1CA USP48 SUPT3H SULF2 RPL18A DIAPH2 IGF2R

Down-regulated or lower (498):
ABAT ABCC3 ABCC5 ABI2 ACSL3 ACTN1 ADAR ADGRG6 ADGRV1 ADIPOR2 ADPGK AGO3 AGPAT2 AGTPBP1 AHI1 AK1 AKAP13 AKAP9 AMBRA1 AMZ1 ANKLE2 ANKRD13C ANP32B ANXA2 AOPEP
APBB2 APPBP2 AREG ARHGAP10 ARHGAP12 ARHGAP26 ARHGAP35 ARHGEF3 ARID1B ARID4B ARID5B ARIH1 ARL15 ASCC3 ASH1L ATAD2 ATG5 ATIC ATMIN ATP1A4 ATP2B1 ATP6AP1 ATP9A ATRNL1 AZIN1
B4GALT1 BAZ2B BCAS3 BCAS4 BCL2 BCLAF1 BICDL1 BIRC6 BMP7 BMPR2 BOD1L1 BPTF BRCA1 BRCA2 BRIP1 BRK1 BZW2 CAB39 CACNG4 CADM1 CALU CAMSAP2 CBX4 CCND1 CCSER1
CD81 CEMIP2 CEP350 CHEK2 CKAP5 CLIP1 CLPTM1 CLSTN1 CLTA CLTC CNKSR3 COL4A5 COL5A1 COMMD1 COP1 COX4I1 CPE CPLANE1 CREM CRTC3 CRYBG1 CSNK1G3 CTNND2 CUEDC1 CUL1
CUL3 CYRIB DAG1 DCDC2 DDB2 DDHD1 DENND1A DENND1B DENR DEPDC1B DHX9 DIP2C DIS3L DLC1 DNAJC1 DNAJC5 DPM1 DSG2 DTNA DYNC1H1 DYNC2I2 DYRK1A EFR3B EIF2AK3 EIF3A
EIF4B EIF4G1 EIF4G3 ELF2 EPHA4 EPPK1 EPS15L1 ESCO1 EVI5 EXOC6B EXT1 FANCD2 FASTKD4 FBXL18 FBXW8 FCHSD2 FDPS FGF12 FIGN FLNA FLOT1 FOXJ3 FRYL FTO GAREM1
GEN1 GFOD2 GIGYF2 GIPC1 GLCCI1 GLE1 GLYR1 GNAI3 GNAQ GNGT1 GPBP1L1 GPHN GPR137C GPRC5A GRHL2 GSE1 HACD2 HEATR6 HIF1A HIPK1 HMCN1 HMGN1 HSP90AA1 HSP90B1 HSPD1
IBTK IFT88 ILRUN INO80E INPP4B INSR ISG15 ITGB1 ITPKC JMJD1C JUND KATNBL1 KDM4C KDM5B KIAA0232 KIAA1958 KIF13A KIF1B KLHL5 KRT18 LAMP2 LITAF LLGL2 LMTK2 LPCAT1
LRCH1 LRIG1 LRP1B LRPAP1 LRPPRC LSM14A LSR LTBP1 MACC1 MACF1 MACROD2 MAGT1 MALRD1 MAP3K20 MAP4K5 MAP7 MARCHF5 MARK2 MBNL3 MCM3 MECOM MED12L MED13L MEF2A MICAL3
MICU1 MIDEAS MKI67 MKLN1 MREG MRTFA MSH2 MTA3 MVD MYBL1 MYO1B MYO6 MYO9A N4BP3 NAA25 NACA NAP1L1 NCAPG2 NCKAP1 NCKAP5 NCOA3 NCOR1 NDUFAF2 NECAB1 NEDD9
NFAT5 NFATC2IP NFATC3 NFIB NKAIN1 NKTR NMD3 NOTCH2 NPAS3 NPC1 NPNT NR6A1 NRG3 NRP1 NSD2 NSMCE2 NUDCD1 NUMB NUP153 NUP160 NUP214 NUP54 NUP58 OLA1 PALLD
PARD3B PARD6B PARN PATJ PAWR PBX3 PDE6D PDIA6 PDS5A PEAK1 PFKFB3 PHF21A PHKB PHLPP2 PICALM PIEZO1 PIGL PIK3C2A PKIB PKN2 PKP4 PLCB4 PLEC PLEKHA5 PLK2
PLXDC2 PMEPA1 POLA2 POLR1A POU2F1 PPA2 PPCDC PPFIA1 PPM1G PPP1R12A PPP1R21 PPP5C PPP6R3 PRDM4 PREX1 PRKDC PRPF6 PRRC2B PRRC2C PSMD12 PSMD6 PTBP3 PTGES2 PTPN2 PTPRE
PTPRG QKI R3HDM2 RABGAP1 RAD18 RAD51B RANBP9 RARS1 RASGEF1B RBM12B RBM4 RC3H2 RDH11 REV3L RFWD3 RHOC RLF RMDN1 RMND1 RNASE3 RNF24 RO60 ROCK2 RPN2 RPRD2
RPS6KB1 RPTOR RRP1B RTN4 RUNX1 RUSC2 SACK1B SACK1H SAMD4A SBNO1 SCAF11 SCAMP3 SCARB1 SEC23IP SEMA3C SENP5 SETBP1 SETX SF3B3 SFPQ SHROOM3 SIPA1L1 SIPA1L3 SKA2 SKP1
SLC1A5 SLC25A25 SLC38A1 SLC39A1 SLC39A11 SLC4A7 SLC7A1 SLC9A7 SLCO3A1 SLMAP SMC3 SMURF2 SMYD3 SNTB2 SON SOS1 SPATS2 SPINT2 SPOP SPRED2 SPTAN1 SPTBN1 SPTSSB SRPK2 SRSF11
SSH1 STAT1 STAT3 STIM2 STK24 STRN3 STXBP5 SUPT16H SYAP1 SYNE2 TAF2 TAMM41 TANC2 TBC1D5 TBC1D9 TBL1X TBL1XR1 TCERG1 TCF7L2 TENM3 TET2 TEX14 TGFB2 TGOLN2 THADA
THBS1 TJP1 TM7SF3 TMED10 TMEM164 TMEM64 TMPRSS4 TNPO1 TNRC18 TOGARAM1 TPD52L1 TPM3 TPM4 TPR TRAPPC10 TRAPPC9 TRIM33 TRIM37 TRIO TRIP12 TRNT1 TRPS1 TSC22D1 TTC6 TTL
TUBD1 TXNDC16 UBE4B UBL3 UBR2 UBR3 UGCG UGDH URI1 USP34 USP9X UVRAG VAPA VAV2 VAV3 VCP VEZT VMP1 VPS41 VWA8 WAC WAPL WASL WDFY3 WDR59
WDR62 WNK1 WWC3 WWOX XPO1 YAP1 YWHAB YWHAZ ZBTB1 ZC3H3 ZCCHC2 ZER1 ZFAND6 ZFR ZHX3 ZMYM2 ZMYND11 ZNF217 ZNF609 ZNF721 ZNRF1 ZRANB1 ZRANB3

Gene list: MCF7 G007-LK 1ΜM 24H
